Type 1 diabetes mellitus C0011854 human GSE10586 sample 9
Homo sapiens, Enrichr library Disease Perturbations from GEO

Study: GSE10586
Set type: genes differentially expressed in disease samples or models against controls
Resource: http://www.ncbi.nlm.nih.gov/geo/

Up-regulated or higher (387):
DUS4L, CLHC1, PRPF19, TRAT1, LOC100289230, GNG8, PMCH, TSPOAP1-AS1, ZNF304, ZNF559, LCLAT1, LGALS3BP, ZBTB10, ATP6V1E2, ERCC1, CST7, CDC16, RAB33B, SPRY1, SCML1, TMEM200A, PFN1, MARCKSL1, LINC01215, GZMB,
GPR160, CHI3L2, C1orf162, LOC283357, PUS7, SCRN1, PRMT5, HEATR5A, NME1, PDHX, DPY19L4, STAG3L2, EGR3, COMMD1, IFITM1, LYZ, SULT1B1, SNHG19, FLJ44896, ZNG1F, ZNF836, ZEB1-AS1, ZNF813, EOLA1-DT, LACTB2,
ZNF827, TDRD12, PGGHG, KLHL8, TMEM68, VNN2, RBM26-AS1, WDSUB1, FAM174C, DUSP5, EOMES, LOC100506090, SWI5, TMEM272, MYO15B, SPINT2, ANO10, PECAM1, UBE2E2, TMEM71, ZNF367, LOC100506761, HAR1A, CHAC2, PEX39,
AMN1, IRAG2, HMG20A, EFNA1, LOC100505728, CHRM3-AS2, PROK2, OVOS2P, MOB1B, HLA-DQA1, PXYLP1, ANKRD55, OR7E35P, GSPT2, LOC100507619, ZNF256, ZNF561, RFLNB, DBNL, DRAP1, MIR646HG, LYSMD4, KIAA1586, NME4, PRKXP1,
CARM1, ITPRIP, AVEN, LOC100288656, LENG8, GNB4, ZBTB24, ID2, PET100, LOC374443, TMEM243, PCIF1, SPIN2B, SLC37A3, ZNF227, PTPN20, MPP1, LOC100510542, SPINK2, PLPP1, KRT1, POLD2, LOC283713, TMEM263, TRPV1,
DMXL1, PLS3, POP5, LOC100420758, SESTD1, PDK1, PSMD3, PITPNA-AS1, BEX4, ZNF711, ARPC3, UQCRQ, CAPG, NEFH, KCNQ5, LOC284513, GYPC, LOC101928767, CD93, LIMD2, SIK1, ANAPC15, PDIA4, LOC100505608, LOC100510009,
GPRASP2, ITM2C, CRTAM, SLC27A2, IL12RB2, C8orf82, LOC100129890, LOC100131607, LOC100130837, HSPA13, NUP160, RSAD2, SPAG1, HLA-DRB4, LOC100287628, IL5, CENPK, GPR18, LINC00597, BOLA3, CLEC11A, CALHM6, ERCC6L, PCSK5, LOC100129550,
DYNLL2, IL17RB, C17orf75, KRABD4, MGC70870, SLC2A3, ZNF468, S100A4, TRIM59, FBP1, TRIM74, LOC439911, MAGOH, DERA, IRX3, RGS1, PHKB, CYCS, ZIK1, PKD2, AHI1, BRPF1, ZNF430, LINC00540, FAM3C,
CH25H, BORCS7, CERNA1, PIGW, KANSL1-AS1, LOC100510525, SNHG20, NAP1L5, LEF1-AS1, LOC100506676, RRAS2, ARMCX2, PON2, GXYLT1, ALYREF, LRRC57, NICOL1, SELENOM, GIMAP6, P2RX5, TPP2, CHIC2, XIST, LOC286052, H2AC6,
PFAS, C15orf40, ERV3-2, LZTS3, ZNF91, ATP5ME, BZW2, ATP8B4, THEMIS, SH3RF3, SEC14L1P1, GEN1, SERTAD2, SYNGR3, ZNF134, SNRPE, ZXDB, EMC2, HSPBAP1, PER1, PLAGL1, ITGA4, JUNB, DDT, SOX4,
INO80E, SECISBP2L, TENM1, GPALPP1, LOC100509911, CHURC1, STON1, ADCK1, CMPK2, ROMO1, ZNF184, LRIF1, GCNT2, MT-ND3, LOC100510697, ANXA6, UBE2M, BTBD3, CRTC3, CACHD1, LRRN3, NBEA, FAM8A1, MICU3, EMC3-AS1,
COL18A1, LOC100286909, LRRC70, ATL1, BABAM2-AS1, TIGD2, LAIR2, NOG, HSF5, YBX3, CDCA7L, STARD9, TIGD1, ILF3-DT, LOC100509703, POLR2J, TSPAN13, EGLN3, MTCP1, SLC2A14, BACH2, TMEM69, SNORD104, NR4A2, ZNF439,
SERINC5, EID2, LOC100132884, SLC9A3-OT1, IL6ST, COMMD9, GZMA, RPL36, MSH2, BTLA, NUCB2, CCNC, SNHG9, ADAM1A, IFITM2, HEBP1, ASH1L-AS1, PAXIP1-DT, UHRF1, ZNF662, GZMK, CPA5, ZNF22, LMNB1, CERS6,
ZNF542P, C10orf88, IFI44L, SATB1, ZNF404, POLR2I, FXYD2, TNFRSF11A, LSM7, OTUD6B, PIKFYVE, HIC2, DTX3L, NDNF, LOC100507492, PRKCQ-AS1, PNPLA4, ZNF502, KPTN, MAN1C1, NRIP1, CENPV, CMTM8, UBE2Q2P16, ZNF708,
ARMCX3, SRBD1, RBMS3, RAB43, STAP1, PDSS2, MRPS28, TMEM185B, ARRDC4, TTC14, NELL2, ZNF8, DPM3, RPL28, ARHGAP32, MXD1, ATG16L1, MRPS17, C1GALT1, MEST, NEMP2, SERPINB6, LY96, GUSBP15, LOC389765,
SCARNA2, AK5, LOC100507448, SLC19A2, LEMD2, NDUFA3, LHX4-AS1, LOC100505656, APBA2, NDUFV2-AS1, TMEM258, C14ORF181

Down-regulated or lower (213):
TARS2 ARHGEF5 MEGF9 MFSD11 SIRAL2 NCAPG2 KIF5C CERK POLR1A SDHAP2 CDC42EP3 GPR132 MRC1 ZDHHC11 SLC25A3 LOC101927027 KDM5D EPR1 BEX1 LOC151657 TMEM169 MT-CO1 COL5A3 RADX DDX39A
PIM3 MORC4 FOSB ARHGAP5-AS1 ENOX1 MB21D2 ZNF532 IER5 SLC35E2A TTC9C TARP HLA-DQB1 PMEPA1 TIPARP LRRC37A2 MGMT GJB6 ABCF1 S100A11 HBG2 NSG1 RPS4Y1 THEM6 SLAMF6 SPATA20
HRAS EOGT NAP1L2 PPP2R2B LINC00537 NCAPD2 H1-3 RPS16P5 ANKRD33B CXCR6 LINC01305 CD101 NRM HOXC6 RASSF2 STAT5A LOC100506501 ICOS CSGALNACT1 UHMK1 VIM TNFRSF25 C8ORF60 FXYD5 GARRE1
MT-CO2 SOS1-IT1 FBXW5 LONRF3 CCDC167 SH3TC1 TNFSF14 FANK1 SLA PLEKHA2 CHN1 EDEM1 CCL20 BUD13 LINC01619 RORA PCYOX1L SGPP2 TOB2 TNF TMEM116 ARRDC2 PIM1 AGO2 VIPR1
AQP3 KCNA3 CEP128 SLC7A5 LOC100133583 SMAD7 LOC646870 EZR GRM3 TSPAN5 LASP1NB NAT1 CRYBG1 GON7 BCOR ERAP2 NME6 TRIB2 IL18RAP NOD2 TCEAL2 CTSA PPP1R10 CPNE2 ZSWIM3
MAP3K14 LHFPL4 CCR6 CTAGE8 CPSF7 VASP PNP COX20 TTTY15 TOX2 SLFN11 INAVA CCR3 SCAMP3 HLA-DRA BLMH RORC LOC100505764 ST3GAL5 LOC729580 ITGA5 TAFA1 NGLY1 ILK MEOX1
GHET1 ZFP57 LOC100289058 CXCR3 HERPUD1 ADRB2 USP9Y CPQ HSF4 ADAT1 USP3-AS1 TIGIT DDX3Y CCR2 CENPE TSPOAP1 DENND3 EVA1C ARL4C TRIM68 SERPINB9P1 KLRB1 KLF10 METRNL TNFRSF1B
UFSP2 MOB3A LPAR2 RHOXF1 OMG CDCA4 SNAI3 SOAT2 FLJ13773 CCR5 ILKAP ANKRD20A3P CISH GNLY BFAR ADGRE5 IL18R1 H2AC18 IKZF3 IL1R1 LDOC1 LOC158863 LOC494150 SMIM3 KIT
TRANK1 NAP1L3 ABCB1 HLA-DPB1 CCR8 LOC285178 LIMS1 PFN2 TUFT1 CFAP95 CTSH RACGAP1 PLEKHO2
